Organism: Homo sapiens
Source: Enrichr library LINCS L1000 Chem Pert Consensus Sigs
Set type: genes differentially expressed after treatment with a drug or compound
Resource: https://maayanlab.cloud/sigcom-lincs/#/Download

Up-regulated or higher (247):
ACAT1, ACAT2, ADAMTS1, ADCY1, ADGRL2, AFP, AHNAK, AKAP12, AKT3, ALB, ANK2, APEX1, ARID1A, ATN1, BCL2L2, BEX1, BTBD3, C1S, C7, CADM1, CALML5, CCDC47, CCL19, CCL2, CCR2,
CD40, CDC20, CELSR1, CENPF, CENPU, CEP55, CGRRF1, CHGB, CIAPIN1, CLCA2, CNIH1, CNTNAP1, COL15A1, COL4A3, COL4A5, COL6A1, CRYBG1, CTSH, CWH43, DCT, DCTD, DDX10, DDX17, DDX42, DEGS1,
DLK1, DOCK10, DZIP1, EAF2, EDN3, EHD3, ELP1, EXOSC4, FABP6, FADS1, FASTKD5, FBXW2, FCER2, FGG, FHOD3, FLT3, FNBP1, FOSB, FSD1, FZD6, G6PD, GABBR1, GAS7, GCH1, GINS1,
GPATCH2, GPC3, GPX1, GREB1, GSDME, GSPT2, HACD1, HHEX, HLA-DOB, HLA-DPA1, HMG20B, HMGB2, HMGCR, HMGCS1, HOXB6, HSPA8, HTATIP2, IARS2, IDH1, IDI1, IFT57, IGSF3, IL27RA, IL6, INAVA,
IRF2, IRF8, ITPR1, JUND, KCTD12, KDM5D, KLHL9, KLK5, KLK6, KLK7, KRT6A, KRT7, KYNU, LAMC1, LGALS2, LMNB2, LRRC8D, M6PR, MAGEA12, MAGEA3, MAGEA4, MAGEA6, MAMLD1, MCM2, MED24,
MEIS1, MELK, MFF, MFSD12, MGP, MSL1, MSLN, MSMB, MSMO1, NAAA, NACC2, NCALD, NCK1, NDNF, NEK2, NEO1, NETO2, NFE2L3, NID1, NPTX2, NR2F1, NR2F2, NT5DC2, NUP85, NUSAP1,
NVL, OPN3, P3H2, PACSIN3, PARM1, PBX1, PBX3, PCLAF, PCNA, PEG10, PLCB1, PLCL1, PLXNC1, PNN, POSTN, PRAME, PRC1, PRKAR2B, PRKCA, PRNP, PTDSS1, PTGER3, QPCT, RAD23B, RBM47,
RDH11, RFX5, RHCG, RNH1, ROR2, RPS4Y1, RPS6KA1, RRM1, RRM2, RTCA, S100A7, SC5D, SCGB1D2, SCNN1A, SCPEP1, SEMA3C, SEMA4D, SERINC5, SERPINB2, SERPINE2, SET, SFRP1, SGCE, SINHCAF, SLC25A12,
SLC25A36, SLC3A1, SLC61A1, SLC6A15, SMAD3, SOBP, SPEN, SPINT2, SPTSSA, SQLE, SRPX, ST3GAL6, STAP1, STAR, STX1A, SVIL, TACSTD2, TARBP1, TASOR, TATDN2, TBC1D4, TBC1D9, TCTA, TFAP2C, TFEC,
TIAM1, TIMM9, TLE4, TLK2, TMEM230, TMX4, TNC, TNFRSF21, TOP2A, TP53I3, TYMS, TYRO3, UBAC1, UQCRFS1, VANGL1, VAT1, VCAN, WDR26, WT1, ZMIZ1, ZNF318, ZWINT

Down-regulated or lower (244):
ACKR3, ACSL5, ADIRF, ADK, AK4, AKR7A2, ALOX5, ANXA1, ANXA10, AOC1, AQP1, AQP9, ARPP21, ATP1A2, ATP8B1, BBX, BCAS1, BCAT1, BCL11B, BGN, BIK, C1QB, C3AR1, C4BPA, CAMKK2,
CAV1, CAV2, CCDC86, CCL4, CCRL2, CD14, CD52, CDK17, CDO1, CEACAM6, CFB, CFH, CHAC1, CHI3L1, CLU, COMP, COPE, COX7A2, CP, CPA3, CPD, CPS1, CRELD2, CRIP2, CTNND1,
CTSZ, CXCL14, CYBA, CYP2C9, CYP3A4, CYP3A5, DAPK1, DCXR, DDIT3, DEPP1, DMBT1, DNAJC12, DOCK4, EFNB2, EGR1, ELF3, ELOB, ENPP1, ERAP1, F3, FABP5, FAM107A, FCGBP, FCGR3B, FKBP11,
FPR1, FXYD5, G0S2, GADD45B, GALNT1, GLUL, GMDS, GNG11, GNLY, GPM6A, GPM6B, GPR88, GRK5, GSTM3, GZMB, HERC5, HLA-C, HP, HPR, HSD17B6, HSD17B8, IFI27, IFI44, IFI44L, IFI6,
IFIT1, IFIT2, IFIT3, IFITM1, IFITM2, IFRD2, IGFBP1, IL7R, ING3, INHBA, INHBB, ISG15, ITGB4, ITM2A, KDELR3, KDM5A, KLF10, KLHL21, KRAS, KRT20, LAGE3, LCN2, LEPR, LGALS4, LMAN1,
LPCAT1, LPL, LSM5, LTBP3, LYN, LYPLA1, LYZ, MAGT1, MBP, MET, MLC1, MMP10, MNAT1, MT1E, MT1F, MT1M, MT1X, MUC5AC, MXRA7, NAT1, NELL2, NFAT5, NFATC3, NR1D2, NRIP3,
NT5C2, OAS1, OASL, OLFM4, P4HA1, PDE4DIP, PDLIM1, PFKFB3, PFKL, PHGDH, PIN1, PKIA, PLA2G2A, PLAAT4, PLEKHB1, PLVAP, PPM1B, PPP1R14B, PPP2R5E, PRF1, PSAT1, PXDC1, PYCR1, RAMP1, RBL2,
RBP4, RCN3, REG1A, REG3A, RGCC, RGS2, RNASE1, RPA3, RRAS, RSAD2, S100A2, S100A9, S100P, SAT1, SCRN1, SCUBE2, SDC2, SDCBP, SDS, SERPINB1, SH3BGR, SH3BGRL3, SHMT2, SKP1, SLA,
SLC2A10, SLPI, SPIN1, SPINK1, SPINK4, SRC, SST, STAG2, STEAP1, STK38L, TAGLN2, TAX1BP3, TECR, TENT5A, TF, TIMM22, TM4SF4, TMC5, TMEM47, TMSB15A, TNFAIP6, TNKS, TSC22D3, TSPAN13, TSPAN3,
TSPAN4, TSPO, TTC39A, TXNIP, TYROBP, UAP1, UGT2B15, VASP, VNN1, VPS28, VTCN1, VWF, WSB1, YIF1A, ZFP36L1, ZIC1, ZNF160, ZNF22, ZNF423

Gene set: MDL-28170
